Organism: Homo sapiens
Source: Harmonizome dataset LINCS L1000 CMAP Signatures of Differentially Expressed Genes for Small Molecules
Set type: small molecule perturbation
Association: gene-small molecule associations by differential expression of gene following small molecule perturbation
Measurement: gene expression by L1000 assay

Increased expression (162):
1060P11.3 A2M ABCA1 ADD3 ADH1B ALB ALDH5A1 ANGPTL2 AP3S1 APLP2 APOD AQP1 ASAH1 ASPN ATF3 ATP6V1D BBLN BGN C2 C4BPA C6orf62 CADM1 CCL18 CCN1 CCN2
CD44 CD9 CDC42 CDKN1C CES1 CFB CFI CHI3L1 CILP CLU COL18A1 COL3A1 COL6A2 COLEC11 CPE CRABP2 CRTAP CSRP2 CTSB CTSS CXCL2 CYBB DUSP1 ECM1 EGR1
EIF5A ENPP2 EPB41L4B EPHX1 FABP4 FHL1 FMO2 FOS GAA GADD45B GAP43 GATAD1 GLUL GM2A GNAS GOLGA8A GOLGA8B GPNMB GPX3 GRB14 GSN GUSB GUSBP3 H1-2 H2AC6
H2AC8 H2BC21 H2BC5 H2BC8 H2BC9 HES1 HIP1 ICAM1 IDS IFI30 IFI6 IFITM1 IGFBP7 KCNQ1 LAMP1 LAMP2 LAMP3 LGALS3 LOC100272216 MAFB MEIS1 MFAP2 MME MMP9 MT1E
MT1F MT1X MXRA7 NACA NEAT1 NPC2 P2RX5 PDIA5 PECAM1 PFN2 PHKB PIGT PIK3IP1 PLTP PROS1 PRSS21 PTN RBP1 REL RGS5 RNF130 RRAGD RSRP1 SAT1 SCARB2
SCPEP1 SDC2 SEL1L3 SELENOP SERPINA1 SERPINF1 SERPINI1 SFTPC SH3BGRL SHANK2 SLC47A1 SMARCA4 SOD2 SPARC SPARCL1 SPINK2 SPON2 STC1 TAGLN TCF4 TGFB1 THY1 TIMP3 TMEM176B TMSB15A
TPP1 TRA2A TSC22D3 TSPAN7 TUSC3 TYROBP VAMP1 VDAC1 VEGFA WIF1 XIST ZNF91

Decreased expression (92):
- ADAM10 (ADAM metallopeptidase domain 10)
- ADH5 (alcohol dehydrogenase 5 (class III), chi polypeptide)
- AP2B1 (adaptor related protein complex 2 subunit beta 1)
- ASF1A (anti-silencing function 1A histone chaperone)
- ATMIN (ATM interactor)
- ATP1B1 (ATPase Na+/K+ transporting subunit beta 1)
- AURKA (aurora kinase A)
- BCLAF1 (BCL2 associated transcription factor 1)
- CCNA2 (cyclin A2)
- CCNB2 (cyclin B2)
- CDC20 (cell division cycle 20)
- CDC42EP4 (CDC42 effector protein 4)
- CDCA4 (cell division cycle associated 4)
- CDK1 (cyclin dependent kinase 1)
- CDK7 (cyclin dependent kinase 7)
- CENPF (centromere protein F)
- CLTC (clathrin heavy chain)
- CSE1L (chromosome segregation 1 like)
- CSTF1 (cleavage stimulation factor subunit 1)
- DAPK1 (death associated protein kinase 1)
- DCK (deoxycytidine kinase)
- DDX3Y (DEAD-box helicase 3 Y-linked)
- DKK1 (dickkopf Wnt signaling pathway inhibitor 1)
- DLGAP5 (DLG associated protein 5)
- DNAJA1 (DnaJ heat shock protein family (Hsp40) member A1)
- DNAJB1 (DnaJ heat shock protein family (Hsp40) member B1)
- DTL (denticleless E3 ubiquitin protein ligase adapter)
- EAPP (E2F associated phosphoprotein)
- EIF1AY (eukaryotic translation initiation factor 1A Y-linked)
- G3BP2 (G3BP stress granule assembly factor 2)
- GALNT7 (polypeptide N-acetylgalactosaminyltransferase 7)
- GAR1 (GAR1 ribonucleoprotein)
- GLRX (glutaredoxin)
- GRSF1 (G-rich RNA sequence binding factor 1)
- H2AX (H2A.X variant histone)
- HMGB2 (high mobility group box 2)
- HSPA1A (heat shock protein family A (Hsp70) member 1A)
- HSPA8 (heat shock protein family A (Hsp70) member 8)
- HSPD1 (heat shock protein family D (Hsp60) member 1)
- IARS2 (isoleucyl-tRNA synthetase 2, mitochondrial)
- IGFBP4 (insulin like growth factor binding protein 4)
- IMP3 (IMP U3 small nucleolar ribonucleoprotein 3)
- IVNS1ABP (influenza virus NS1A binding protein)
- KDM5D (lysine demethylase 5D)
- KRT15 (keratin 15)
- KRT18 (keratin 18)
- LBR (lamin B receptor)
- LMNB1 (lamin B1)
- LSM6 (LSM6 homolog, U6 small nuclear RNA and mRNA degradation associated)
- LTF (lactotransferrin)
- MACF1 (microtubule actin crosslinking factor 1)
- MARCKS (myristoylated alanine rich protein kinase C substrate)
- MED1 (mediator complex subunit 1)
- MKI67 (marker of proliferation Ki-67)
- MRPL12 (mitochondrial ribosomal protein L12)
- MRPL17 (mitochondrial ribosomal protein L17)
- MRPS2 (mitochondrial ribosomal protein S2)
- MSMB (microseminoprotein beta)
- MYBPC1 (myosin binding protein C1)
- NAV3 (neuron navigator 3)
- NMI (N-myc and STAT interactor)
- NOL11 (nucleolar protein 11)
- NUCLEOLIN (nucleolin multifunctional protein)
- NUP54 (nucleoporin 54)
- PBK (PDZ binding kinase)
- PCNA (proliferating cell nuclear antigen)
- PDE4B (phosphodiesterase 4B)
- PFDN4 (prefoldin subunit 4)
- PLAC8 (placenta associated 8)
- PPP3CA (protein phosphatase 3 catalytic subunit alpha)
- PSMD12 (proteasome 26S subunit, non-ATPase 12)
- RAD23B (RAD23 nucleotide excision repair protein B)
- RAE1 (ribonucleic acid export 1)
- RGS2 (regulator of G protein signaling 2)
- RPS4Y1 (ribosomal protein S4 Y-linked 1)
- S100P (S100 calcium binding protein P)
- SLC38A2 (solute carrier family 38 member 2)
- SYNCRIP (synaptotagmin binding cytoplasmic RNA interacting protein)
- TCN1 (transcobalamin 1)
- TFF1 (trefoil factor 1)
- TMEM97 (transmembrane protein 97)
- TNPO1 (transportin 1)
- TOP2A (DNA topoisomerase II alpha)
- TRAPPC3 (trafficking protein particle complex subunit 3)
- TUBB4B (tubulin beta 4B class IVb)
- TYMS (thymidylate synthetase)
- UBE2I (ubiquitin conjugating enzyme E2 I)
- UQCRFS1 (ubiquinol-cytochrome c reductase, Rieske iron-sulfur polypeptide 1)
- USP1 (ubiquitin specific peptidase 1)
- USP7 (ubiquitin specific peptidase 7)
- VCP (valosin containing protein)
- XBP1 (X-box binding protein 1)

Gene set: BRD-K92571446_WZ-3105_HCC515_24_h_10_um
